CPC017 A549 6H-l-750,667-10.0
Homo sapiens, Enrichr library LINCS L1000 Chem Pert

Set type: genes differentially expressed after treatment with a drug or compound
Resource: https://clue.io/

Up-regulated or higher (79):
- ABHD6 (abhydrolase domain containing 6, acylglycerol lipase)
- ACAA2 (acetyl-CoA acyltransferase 2)
- ADAM17 (ADAM metallopeptidase domain 17)
- ADD3 (adducin 3)
- AKAP13 (A-kinase anchoring protein 13)
- ANAPC13 (anaphase promoting complex subunit 13)
- ANAPC5 (anaphase promoting complex subunit 5)
- ARHGAP12 (Rho GTPase activating protein 12)
- ARHGAP33 (Rho GTPase activating protein 33)
- ART3 (ADP-ribosyltransferase 3 (inactive))
- ASMTL (acetylserotonin O-methyltransferase like)
- ASS1 (argininosuccinate synthase 1)
- ATP2C1 (ATPase secretory pathway Ca2+ transporting 1)
- ATXN2 (ataxin 2)
- BIN3 (bridging integrator 3)
- CCKBR (cholecystokinin B receptor)
- CCL2 (C-C motif chemokine ligand 2)
- CCND1 (cyclin D1)
- CDK10 (cyclin dependent kinase 10)
- CEP76 (centrosomal protein 76)
- CFAP68 (cilia and flagella associated protein 68)
- CLEC7A (C-type lectin domain containing 7A)
- COCH (cochlin)
- COPZ1 (coat protein complex I subunit zeta 1)
- CR2 (complement C3d receptor 2)
- CUL4B (cullin 4B)
- CYP1A2 (cytochrome P450 family 1 subfamily A member 2)
- DDX19A (DEAD-box helicase 19A)
- DNMT1 (DNA methyltransferase 1)
- ECEL1 (endothelin converting enzyme like 1)
- EIF5A (eukaryotic translation initiation factor 5A)
- ETF1 (eukaryotic translation termination factor 1)
- FOXM1 (forkhead box M1)
- GREB1 (growth regulating estrogen receptor binding 1)
- HBB (hemoglobin subunit beta)
- IDH3B (isocitrate dehydrogenase (NAD(+)) 3 non-catalytic subunit beta)
- IFT74 (intraflagellar transport 74)
- IL16 (interleukin 16)
- ITCH (itchy E3 ubiquitin protein ligase)
- ITGA2B (integrin subunit alpha 2b)
- ITPR1 (inositol 1,4,5-trisphosphate receptor type 1)
- KAT8 (lysine acetyltransferase 8)
- KCNMA1 (potassium calcium-activated channel subfamily M alpha 1)
- KIAA0509
- LHX1 (LIM homeobox 1)
- MLEC (malectin)
- MSX1 (msh homeobox 1)
- MTCL1 (microtubule crosslinking factor 1)
- NASP (nuclear autoantigenic sperm protein)
- NPEPL1 (aminopeptidase like 1)
- NR4A3 (nuclear receptor subfamily 4 group A member 3)
- NUSAP1 (nucleolar and spindle associated protein 1)
- P2RY2 (purinergic receptor P2Y2)
- PARD3 (par-3 family cell polarity regulator)
- PKLR (pyruvate kinase L/R)
- PLXNB2 (plexin B2)
- POLR1HASP (POLR1H antisense, pseudogene)
- PPFIBP2 (PPFIB scaffold protein 2)
- PPP2R5E (protein phosphatase 2 regulatory subunit B'epsilon)
- PWP1 (PWP1 homolog, endonuclein)
- REEP4 (receptor accessory protein 4)
- RPA1 (replication protein A1)
- RTN3 (reticulon 3)
- SERPINA6 (serpin family A member 6)
- SFRP1 (secreted frizzled related protein 1)
- SYNRG (synergin gamma)
- TGFB2 (transforming growth factor beta 2)
- TM9SF1 (transmembrane 9 superfamily member 1)
- UBR7 (ubiquitin protein ligase E3 component n-recognin 7)
- ZKSCAN4 (zinc finger with KRAB and SCAN domains 4)
- ZNF329 (zinc finger protein 329)
- ZNF512B (zinc finger protein 512B)
- ZNF839 (zinc finger protein 839)
- ZNF84 (zinc finger protein 84)
- ZNF93 (zinc finger protein 93)
- ZNHIT1 (zinc finger HIT-type containing 1)
- ZNRF4 (zinc and ring finger 4)
- ZP2 (zona pellucida glycoprotein 2)
- ZRSR2 (zinc finger CCCH-type, RNA binding motif and serine/arginine rich 2)

Down-regulated or lower (39):
AAK1 ADAM10 ADGRB1 AP3S2 ARTN ASMT ATP4A BAHD1 BAP1 BMP2K BTBD3 CACNB1 CAPRIN2 CASP10 CCDC81 CCHCR1 CD40 CDK19 CDK6 CENPM DEPDC5 DKK3 DNPH1 DNTTIP2 EIF4B
ERBB2 ERG EVA1B GPR135 H4C4 HCG4B KNOP1 NPBWR2 PMP22 PNLIPRP2 RAI14 RFX5 ST3GAL6 STX1A
